Organism: Homo sapiens
Source: Enrichr library LINCS L1000 CRISPR KO Consensus Sigs
Set type: genes differentially expressed after knockdown, knockout, mutation or overexpression of the named gene
Resource: https://maayanlab.cloud/sigcom-lincs/#/Download

Up-regulated or higher (244):
LMBRD1, RRAGD, PERP, IGFBP2, SLC1A1, BHLHE41, PPP2R2B, TAGLN2, G0S2, LY96, VSIG4, MUC5AC, NDUFV2, CLDN7, HMGCS2, GPNMB, ARHGAP32, ZNF281, ANO10, NQO1, ZNF365, VGLL4, AQP3, GSDMB, VSNL1,
DYNC1I1, SV2B, HEBP2, BMP7, FAM3C, WASHC4, CRK, GSTP1, FXYD3, CIAO3, GLOD4, MAP1LC3B, CHP1, ATP6V0E2, ANXA1, ATF4, ELMO1, EIF3A, ST6GALNAC2, ETHE1, F13A1, ITGB4, AK5, SLC2A10, MCOLN1,
TSPO, KLHL24, SEC62, FKBP2, PHYH, IGFBP5, ABHD6, TXN, CXCL8, NEDD9, GABRB1, ACP6, THEMIS2, PIK3R1, AKR1C3, GSTK1, UPK1B, PAPSS1, DEFB1, MOXD1, ASS1, CLDN10, SLPI, SH3BP4, NRCAM,
IFI16, ALDH3B2, DKK1, FOXG1, RND3, SOX4, GGH, DOK5, SERF2, APOL1, CYCS, UGT2B28, TCN1, CLIC4, ALCAM, ORAI2, S100A11, MVP, CYBA, DGKZ, MARCKS, NDUFV1, INHBA, TDO2, FDX1,
OXA1L, JUNB, KLF6, PTX3, IRS2, TLR4, LRRN3, LGALS3, SPINK1, PDP1, SGK1, FPR1, CES1, ERGIC2, IFNGR1, CD82, SMARCA2, POSTN, YWHAB, ABHD11, NCK1, MAOA, SCD5, MEIS1, SCG2,
AZIN1, AHCY, GPX4, SNAP25, GRIA1, COX6B1, PGAP3, C3AR1, ITFG1, S100P, IARS2, EMX2, TIMM22, GPR137B, VCAN, PLPPR4, TACSTD2, TMEM100, ARL8B, TNFSF10, FADS3, ETNPPL, ACTA2, MME, EIF5A,
CD14, GPM6A, ZNF277, TPD52L1, ACYP2, PTPRO, PDCD6, POLD4, EDN3, LGALS4, TSPAN8, TM9SF3, SSBP1, RETSAT, STMN2, PSAP, SPINK4, MSLN, TMEM59, COX5B, EIF2S3, HNMT, HIGD2A, AKR1C2, ADD3,
SLC1A3, GPI, MXI1, CHL1, S100A8, SCRG1, BCL2A1, CSTA, LUM, IL1B, FGF9, ICAM1, ST14, SORBS2, EMP1, BAMBI, SIRPA, CEMIP, ZDHHC6, CYP1B1, THBS2, PCDH9, DNAJB2, ARHGEF3, FTH1,
ITGA6, OSTF1, KRT19, DUSP4, PELI1, RARRES1, GABRP, ALDH1A1, DEPTOR, SCARB2, LTF, ALDH3A2, GNAS, KRT7, PPP3CA, PFDN5, RGS4, ANPEP, PPFIBP2, NRN1, SNX11, GALNT3, NCAN, TKT, FHIT,
CXADR, SPTBN1, ELF3, IL1R1, PRDX3, TLE5, GLUL, PDCD4, BTG1, PSCA, ARL6IP5, CASP2, SAT1, ITGB1BP1, BAD, EYA2, MBD2, ZMAT3, MFAP5

Down-regulated or lower (243):
ABCC4, ACTA1, ADCY9, ADGRG6, AFP, AGR2, AGT, AHSG, AHSP, AKR7A2, ALAS2, ALDH1A2, AMIGO2, APOA2, AQP1, ARHGAP17, ARHGAP29, ASPM, ATP2A1, AXL, BANK1, BARD1, BCAM, BIN1, BIRC3,
BIRC5, BTG2, C4BPA, CACNA2D2, CADM1, CARHSP1, CBR3, CCL19, CCNA2, CCNB2, CDC20, CDC42, CDC45, CDCA3, CDCA4, CDKN2C, CFB, CGA, CKB, CKM, COL2A1, COL4A3, COL9A3, CPE, CRABP1,
CRABP2, CRCT1, CREBBP, CRY1, CST6, CTNNAL1, CXCL13, CXCL9, CYFIP2, DEFB4A, DES, DHRS2, DLK1, DNAJA3, DNMT3A, DNMT3B, DSC1, DSG1, ECI2, EEF1A2, EIF1AX, ELN, ENO3, EPHB2, ERBB2,
ESR1, FERMT2, FGFR1, FGFR3, FLG, FLNC, FN1, FRZB, FST, FSTL1, GAL, GJA1, GMPR, GNG10, GPC3, GPX3, GSPT1, GTF3C1, GYG1, GZMA, GZMB, GZMH, GZMK, HELLS, HERC5,
HIC2, HOPX, HSPB8, ID1, IDE, IRF8, ISOC1, ITM2A, IVL, JARID2, JCHAIN, KAT2B, KIF20A, KLHL21, KLHL23, KLHL41, KRT1, LAMA5, LCE2B, LGALS2, LIN28A, LOXL2, LPCAT1, MALL, MAP3K8,
MATN2, MB, MDN1, MFAP2, MICAL2, MMP3, MN1, MT1E, MT1F, MT1G, MT1H, MT1HL1, MT1M, MT1X, MT2A, MYBL1, MYBPC2, MYL1, NANOG, NDUFAB1, NEFH, NELL2, NFATC3, NFATC4, NKG7,
NKX2-1, NMU, NOTCH2NLA, NR4A2, NRIP3, NSD2, NVL, NXN, OTUD4, P2RY14, PAPSS2, PBX1, PCSK6, PDGFRL, PDLIM2, PDLIM3, PEG10, PEG3, PHTF2, PI3, PLAGL1, PLCXD1, PLK1, PLS3, POGLUT2,
POLR3E, POLR3G, POU5F1B, PPP3CB, PRDX4, PRMT3, PSRC1, PTGS2, PTK2, RANBP1, RBP1, RBPMS, REEP1, RPS4Y1, RRAS2, S100A7, SACS, SAMD4A, SCUBE2, SDF2L1, SELE, SERPINB9, SERPIND1, SFTPD, SIDT2,
SIRT3, SLC37A4, SLURP1, SMCO4, SMTN, SNX10, SNX7, SORBS3, SPAG1, SPAG5, SPINK5, SPRR2B, SSBP2, SUCO, SYNGR3, TEAD4, TENT5C, TFPI2, TMEM41B, TNNC2, TNNI1, TNNI2, TNNT1, TNNT3, TPSAB1,
TPSB2, TRAPPC4, TSPAN13, TSPAN4, TTC39A, TTN, UBE2C, UBR4, UGCG, USP12, USP7, WFS1, WWC3, XCL1, YKT6, ZBTB20, ZNF586, ZNF587

Set: YAP1
